Up-regulated Genes In The Liver Of 6 Mon HD Q140 Mice Vs Q20 GSE78273
Homo sapiens, Enrichr library HDSigDB Human 2021

Study: GSE78273
Set type: gene signatures collected for Huntington's disease research
Resource: https://www.hdinhd.org/

Genes (11):
ABHD10, GSKIP, MKRN1, MKRN4P, NOS3, PRKD2, PRSS36, RPGRIP1, SLC9A1, TACC3, TP53
